Organism: Homo sapiens
Source: Enrichr library LINCS L1000 Chem Pert
Set type: genes differentially expressed after treatment with a drug or compound
Resource: https://clue.io/

Up-regulated or higher (29):
ADGRE5, AHNAK2, APLP2, AQP3, CCNG2, COL11A1, DDIT4, DIPK1A, ESR1, GUSBP3, H2AC6, KRT15, KYNU, MAGEA3, MBNL2, MME, MOXD1, OSBPL10, PIM1, RPL27A, RPL38, RPS11, SCUBE2, SMAD3, TFAP2A,
TM4SF1, TRIM2, WSB1, XIST

Down-regulated or lower (34):
BEX1, CYCS, CA12, PHACTR2, CCND2, CD24, GGCT, IGFBP2, TCN1, KRT19, TFF3, SERPINA3, DNAJB6, CSTA, COBL, HIRA, MGP, CA2, ENC1, LRRC59, CA9, SYT1, LTF, BID, FABP4,
RBM15B, ADH1B, NHERF1, PROM1, ASCL1, RNASE1, TUBB2A, NAA15, GPX3

Gene set: LJP009 MCF7 24H-SB-239063-1.11
